oxaprozin-3876
Homo sapiens, Harmonizome dataset CMAP Signatures of Differentially Expressed Genes for Small Molecules

Set type: small molecule perturbation
Association: gene-small molecule associations by differential expression of gene following small molecule perturbation
Measurement: gene expression by microarray

Increased expression (99):
- ACRV1 (acrosomal vesicle protein 1)
- AHNAK (AHNAK nucleoprotein)
- AIRE (autoimmune regulator)
- ALOX5AP (arachidonate 5-lipoxygenase activating protein)
- APAF1 (apoptotic peptidase activating factor 1)
- ARHGEF10 (Rho guanine nucleotide exchange factor 10)
- ATF5 (activating transcription factor 5)
- ATP2B4 (ATPase plasma membrane Ca2+ transporting 4)
- BMP5 (bone morphogenetic protein 5)
- C1QB (complement C1q B chain)
- CAPN2 (calpain 2)
- CCL18 (C-C motif chemokine ligand 18)
- CDC25C (cell division cycle 25C)
- CELF2 (CUGBP Elav-like family member 2)
- CHN2 (chimerin 2)
- CLDN17 (claudin 17)
- CLEC2D (C-type lectin domain family 2 member D)
- COL4A2 (collagen type IV alpha 2 chain)
- CYTH4 (cytohesin 4)
- DRD2 (dopamine receptor D2)
- DSCC1 (DNA replication and sister chromatid cohesion 1)
- DST (dystonin)
- ELN (elastin)
- ELSPBP1 (epididymal sperm binding protein 1)
- EPX (eosinophil peroxidase)
- ERG28 (ergosterol biosynthesis 28 homolog)
- ESR1 (estrogen receptor 1)
- EYA3 (EYA transcriptional coactivator and phosphatase 3)
- FAM13A (family with sequence similarity 13 member A)
- FCN3 (ficolin 3)
- GAD2 (glutamate decarboxylase 2)
- GGT1 (gamma-glutamyltransferase 1)
- GLYR1 (glyoxylate reductase 1 homolog)
- GP5 (glycoprotein V platelet)
- GSK3A (glycogen synthase kinase 3 alpha)
- GUCY2D (guanylate cyclase 2D, retinal)
- H3C2 (H3 clustered histone 2)
- HLA-DQB1 (major histocompatibility complex, class II, DQ beta 1)
- HOXB2 (homeobox B2)
- HOXD11 (homeobox D11)
- HYAL1 (hyaluronidase 1)
- IGL (immunoglobulin lambda locus)
- KDM4B (lysine demethylase 4B)
- LATS1 (large tumor suppressor kinase 1)
- LDHC (lactate dehydrogenase C)
- LLGL1 (LLGL scribble cell polarity complex component 1)
- LMTK1 (lemur tail kinase 1)
- LONRF3 (LON peptidase N-terminal domain and ring finger 3)
- LY6G6C (lymphocyte antigen 6 family member G6C)
- MAP1A (microtubule associated protein 1A)
- MMP11 (matrix metallopeptidase 11)
- MMP13 (matrix metallopeptidase 13)
- MZF1 (myeloid zinc finger 1)
- NACA2 (nascent polypeptide associated complex subunit alpha 2)
- NCOA2 (nuclear receptor coactivator 2)
- NDUFAF5 (NADH:ubiquinone oxidoreductase complex assembly factor 5)
- NOX1 (NADPH oxidase 1)
- NOX3 (NADPH oxidase 3)
- NUMA1 (nuclear mitotic apparatus protein 1)
- OCLM
- OPRPN (opiorphin prepropeptide)
- PLAAT2 (phospholipase A and acyltransferase 2)
- PPARD (peroxisome proliferator activated receptor delta)
- PRDM2 (PR/SET domain 2)
- PRKCA (protein kinase C alpha)
- PTAFR (platelet activating factor receptor)
- PTGER2 (prostaglandin E receptor 2)
- RAB6B (RAB6B, member RAS oncogene family)
- RAI1 (retinoic acid induced 1)
- RASSF8 (Ras association domain family member 8)
- RBFOX1 (RNA binding fox-1 homolog 1)
- RNASE1 (ribonuclease A family member 1, pancreatic)
- RUFY3 (RUN and FYVE domain containing 3)
- RUSC2 (RUN and SH3 domain containing 2)
- SARM1 (sterile alpha and TIR motif containing 1)
- SIX2 (SIX homeobox 2)
- SLC24A1 (solute carrier family 24 member 1)
- SLC47A1 (solute carrier family 47 member 1)
- SPIB (Spi-B transcription factor)
- SRSF5 (serine and arginine rich splicing factor 5)
- SRSF7 (serine and arginine rich splicing factor 7)
- STRN3 (striatin 3)
- SUN1 (Sad1 and UNC84 domain containing 1)
- TAPBP (TAP binding protein)
- TBKBP1 (TBK1 binding protein 1)
- TBX6 (T-box transcription factor 6)
- TCF25 (TCF25 ribosome quality control complex subunit)
- TIMELESS (timeless circadian regulator)
- TM4SF20 (transmembrane 4 L six family member 20)
- TNFSF4 (TNF superfamily member 4)
- TRIM2 (tripartite motif containing 2)
- TRPM2 (transient receptor potential cation channel subfamily M member 2)
- TSGA10 (testis specific 10)
- TUBA3C (tubulin alpha 3c)
- TYRP1 (tyrosinase related protein 1)
- UBXN1 (UBX domain protein 1)
- XIST (X inactive specific transcript)
- XRCC4 (X-ray repair cross complementing 4)
- ZFYVE9 (zinc finger FYVE-type containing 9)

Decreased expression (96):
- ACBD4 (acyl-CoA binding domain containing 4)
- AFAP1 (actin filament associated protein 1)
- AHDC1 (AT-hook DNA binding motif containing 1)
- AKR1B1 (aldo-keto reductase family 1 member B)
- ALOX15 (arachidonate 15-lipoxygenase)
- ALS2CL (ALS2 C-terminal like)
- APLP1 (amyloid beta precursor like protein 1)
- ARL15 (ARF like GTPase 15)
- BAG4 (BAG cochaperone 4)
- BICDL1 (BICD family like cargo adaptor 1)
- C19orf73 (chromosome 19 open reading frame 73)
- C3 (complement C3)
- C8orf44 (chromosome 8 putative open reading frame 44)
- CAMK1 (calcium/calmodulin dependent protein kinase I)
- CCNK (cyclin K)
- CD82 (CD82 molecule)
- CGREF1 (cell growth regulator with EF-hand domain 1)
- CHRM3 (cholinergic receptor muscarinic 3)
- CHRNA6 (cholinergic receptor nicotinic alpha 6 subunit)
- CHST10 (carbohydrate sulfotransferase 10)
- CLBA1 (clathrin binding box of aftiphilin containing 1)
- CLDN1 (claudin 1)
- CTSK (cathepsin K)
- CYP17A1 (cytochrome P450 family 17 subfamily A member 1)
- DDX51 (DEAD-box helicase 51)
- DEF6 (DEF6 guanine nucleotide exchange factor)
- DEPDC5 (DEP domain containing 5, GATOR1 subcomplex subunit)
- DGKE (diacylglycerol kinase epsilon)
- DNAJC28 (DnaJ heat shock protein family (Hsp40) member C28)
- DSCAM (DS cell adhesion molecule)
- DUSP13B (dual specificity phosphatase 13B)
- EGFL7 (EGF like domain multiple 7)
- EPHX2 (epoxide hydrolase 2)
- ERCC2 (ERCC excision repair 2, TFIIH core complex helicase subunit)
- ETNK2 (ethanolamine kinase 2)
- FRMD1 (FERM domain containing 1)
- GABBR1 (gamma-aminobutyric acid type B receptor subunit 1)
- GNL3LP1 (G protein nucleolar 3 like pseudogene 1)
- GUCY1B2 (guanylate cyclase 1 soluble subunit beta 2 (pseudogene))
- HSD17B14 (hydroxysteroid 17-beta dehydrogenase 14)
- IQSEC2 (IQ motif and Sec7 domain ArfGEF 2)
- IRX4 (iroquois homeobox 4)
- KCNK5 (potassium two pore domain channel subfamily K member 5)
- KCTD7 (potassium channel tetramerization domain containing 7)
- KDM8 (lysine demethylase 8 (putative))
- KLHL25 (kelch like family member 25)
- KLK8 (kallikrein related peptidase 8)
- KREMEN2 (kringle containing transmembrane protein 2)
- LINS1 (lines homolog 1)
- LMBR1L (limb development membrane protein 1 like)
- LMTK2 (lemur tail kinase 2)
- LRP2 (LDL receptor related protein 2)
- LRP5L (LDL receptor related protein 5 like (pseudogene))
- LYL1 (LYL1 basic helix-loop-helix family member)
- MAGI1 (membrane associated guanylate kinase, WW and PDZ domain containing 1)
- MALL (mal, T cell differentiation protein like)
- MAMLD1 (mastermind like domain containing 1)
- MAP2 (microtubule associated protein 2)
- MAP3K8 (mitogen-activated protein kinase kinase kinase 8)
- MAPKBP1 (mitogen-activated protein kinase binding protein 1)
- MBNL3 (muscleblind like splicing regulator 3)
- MFAP2 (microfibril associated protein 2)
- MMP17 (matrix metallopeptidase 17)
- MPP3 (MAGUK p55 scaffold protein 3)
- MYO1E (myosin IE)
- NAA80 (N-alpha-acetyltransferase 80, NatH catalytic subunit)
- NFKBIL1 (NFKB inhibitor like 1)
- NOL10 (nucleolar protein 10)
- PCDHB3 (protocadherin beta 3)
- PCOTH (prostate and testis expressed opposite C1QTNF9B and MIPEP)
- PLEKHG6 (pleckstrin homology and RhoGEF domain containing G6)
- POM121 (POM121 transmembrane nucleoporin)
- RCAN3 (regulator of calcineurin 3)
- RFNG (RFNG O-fucosylpeptide 3-beta-N-acetylglucosaminyltransferase)
- RHBDD3 (rhomboid domain containing 3)
- RIGI (RNA sensor RIG-I)
- RNF39 (ring finger protein 39)
- RPL13P5 (ribosomal protein L13 pseudogene 5)
- SELL (selectin L)
- SERGEF (secretion regulating guanine nucleotide exchange factor)
- SERPINA5 (serpin family A member 5)
- SERPINF1 (serpin family F member 1)
- SLC2A11 (solute carrier family 2 member 11)
- SPINK5 (serine peptidase inhibitor Kazal type 5)
- TAOK1 (TAO kinase 1)
- TENT5C (terminal nucleotidyltransferase 5C)
- TICAM1 (TIR domain containing adaptor molecule 1)
- TMEM254 (transmembrane protein 254)
- TRAIP (TRAF interacting protein)
- ZIC3 (Zic family zinc finger 3)
- ZNF205 (zinc finger protein 205)
- ZNF350 (zinc finger protein 350)
- ZNF423 (zinc finger protein 423)
- ZNF551 (zinc finger protein 551)
- ZNF747 (zinc finger protein 747)
- ZNF76 (zinc finger protein 76)
